CPC006 SW480 6H-ag 9-10.0
Homo sapiens, Enrichr library LINCS L1000 Chem Pert

Set type: genes differentially expressed after treatment with a drug or compound
Resource: https://clue.io/

Up-regulated or higher (85):
ABHD6, ACTB, ADAMTS8, ADD3, ALDH9A1, ARID4B, ATP2B1, BCAR3, BRD3OS, CASP1, CEP68, CFAP68, CLCNKB, CLU, DNM1L, EDEM1, EHBP1, ENSA, ENTREP3, FOXC2, GRIK1, HDC, HSPG2, HTR3A, HTR5A,
ICAM2, IGF1R, IGF2R, IGFALS, IL16, IL17RC, INF2, INTS9, IQGAP1, ITPR1, KAT8, KCNJ12, KDM4A, KIF18B, KLHL9, KPNB1, KRT31, LMO4, LOX, LRPAP1, MARS1, MELK, MIA2, MTMR7, NOX4,
NPHS1, NPR2, NPY, NR3C1, NRIP3, OGT, PIGF, PPFIBP2, PPIA, PRNP, PRPF4, PWP1, RBKS, RTN3, SLC27A3, SULT1E1, SYNRG, TCF3, TJAP1, TM4SF1, TRAPPC6A, UBR7, XPNPEP2, ZNF10, ZNF783,
ZNF79, ZNF93, ZNHIT1, ZNHIT2, ZNHIT3, ZNHIT6, ZPBP, ZRSR2, ZSCAN12, ZYX

Down-regulated or lower (90):
CD8B ATP6V0E1 ABHD2 APOC4 LST1 COL8A1 DNAH17 CEP83 DAG1 FXYD5 VCAN DOK4 PPIG CCDC81 PSMC6 ZSCAN18 GTF3A HOXA11 HGF RETREG2 CENPM AKR1C1 IKBKE HHEX AQP1
SPX EGR4 BGN DTNB ADAMTS2 HADHB CROCC CCL5 AHNAK MRPS2 NTRK2 SATB1 FLT1 CHD9 DHRS2 FHL1 ADCK2 EFCAB14 RAB27A STK10 BABAM2 CDV3 GBP2 PVRIG EPRS1
ZSWIM1 GUCY1B1 BCCIP AFM GDI2 ABCD3 ADAMTS9 CAPRIN2 DEPDC5 DPYD CORIN ARF1 DNAJC4 PRB1 EHMT1 CCDC85B DSCR4 FH ATXN7L1 GATA3 FEZ2 ESRRA BNC2 CEP135 AP3S2
HNRNPH2 GHRHR ASAP3 GSTZ1 FANCI BRCA2 ADAMTS7 ABLIM1 AP1M2 EPHX2 KDELR2 NIPSNAP1 ZSCAN5A PUM2 ZSCAN2
